Organism: Homo sapiens
Source: Enrichr library Gene Perturbations from GEO
Set type: genes differentially expressed after knockdown, knockout, mutation or overexpression of the named gene
Resource: http://www.ncbi.nlm.nih.gov/geo/

Up-regulated or higher (392):
ABCA2, ACO1, ACOT4, ACP5, ADAM28, ADAMTS9, ADGRE4P, AFF2, AGO4, AIG1, AKT1, AKT3, ANKRD18A, ANKRD6, ANOS1, ANXA2R, ANXA4, AR, ARHGAP11A, ARHGAP42, ARHGEF3, ARSK, ATG2B, ATP2B4, ATP7A,
AZU1, B4GALT6, BAMBI, BANK1, BBOX1, BBS9, BCCIP, BCL2A1, C9orf72, CA8, CAMK1, CAP2, CASP1, CCDC102B, CCDC149, CCDC169, CCDC85C, CCL23, CCL28, CCL4, CCNG1, CD14, CD209, CD40, CD82,
CD84, CDC42BPB, CDKN2C, CDKN3, CDS2, CEACAM6, CENPW, CEP162, CHD6, CHODL, CLEC2B, CLIC2, CMPK2, CMYA5, CNN2, CNTNAP3, CNTRL, COLQ, COMMD10, CPM, CRISPLD1, CROT, CST1, CTNNA1, CTNNAL1,
CTSG, CTSV, CX3CR1, CXXC5, CYP19A1, DACH1, DAPK1, DAPP1, DCP2, DDAH1, DDIT4L, DDX60, DEFA4, DHRS9, DIAPH1, DICER1, DKK2, DLL1, DMXL2, DNAI3, DNMT3B, DPYD, DSC2, DSE, DUSP7,
DYNC1H1, DYSF, ECE1, EEIG2, EFEMP1, EPAS1, EPHA7, EPS8, EPSTI1, ERMARD, ERV3-1, ETS1, EVL, EXTL2, FAM111B, FAM169A, FAT1, FBN2, FCGR2A, FCHO2, FLJ32742, FLRT2, FLVCR2, FMO5, FOXN3,
GALNT12, GAPT, GAS2L3, GAS6, GAS7, GATM, GBP2, GBP3, GBP4, GCNT1, GIMAP2, GLCCI1, GLDN, GLO1, GM2A, GNA14, GPA33, GPC3, GPR34, GPX3, GRAMD2B, HCK, HERC5, HERC6, HESX1,
HHEX, HIPK2, HIVEP2, HMGB2, HOXA11, HRH2, HSD17B4, ICA1, IDH2, IFI27, IFI44, IFI44L, IFIT1, IFIT2, IFIT3, IFITM1, IFITM3, IFT52, IFTAP, IGF1R, IGF2R, IKZF1, IL12RB2, IL1RAP, INPP4B,
INSR, IQGAP2, IRAG2, IRAK3, IRF8, ITGA6, ITPK1, ITPKB, JAK2, KCND2, KCNE3, KCNJ2, KCNN2, KIFAP3, KLHL24, LEPROT, LGALS3BP, LGMN, LGR4, LILRA2, LIPG, LIPH, LMNB1, LOC100129345, LOC100129940,
LPCAT2, LRRC39, LY96, MAP3K1, MAP7, MARCKS, MARVELD2, MCOLN2, MCOLN3, ME3, MFAP4, MGST3, MINDY2, MIR223, MIR600HG, MITF, MNDA, MORC1, MORN2, MOXD1, MPC1, MPO, MRAP2, MS4A4A, MS4A6A,
MS4A7, MSH3, MSRB3, MTHFR, MTUS1, MX1, MYB, MYO1G, MYOZ1, NCOA7, NDUFA2, NREP, NSA2, NTAN1, OAS2, OAS3, OCLN, OGFRL1, OLR1, OR52K3P, OTULINL, P2RY1, P2RY8, PAG1, PAX5,
PCDH11X, PCDHB5, PCDHB6, PCLO, PDE3B, PGBD1, PGM2L1, PHACTR3, PIK3R1, PIK3R3, PIWIL4, PLA2G4A, PLA2G7, PLAC8, PLAGL2, PLD4, PLOD2, PLS1, PLXDC2, PLXNC1, PM20D2, POGLUT2, PPDPF, PPIC, PPM1E,
PPM1K, PPP1R27, PPP1R3C, PPP2R3A, PPP2R5C, PRKACB, PRKAR2B, PRKCB, PRKCH, PRL, PROS1, PRSS12, PTGER4, PTPRG, PTTG1, PXDC1, RAB38, RAB3C, RALGPS2, RAP2A, RASGRP3, RBM24, RCOR1, RCSD1, REEP5,
RHEX, RIGI, RNASE2, RNASE2CP, RNASE3, RNF213, RNU5D-1, RSAD2, RXFP1, S100A8, SAMD9, SAMD9L, SAMSN1, SASH1, SCIN, SCRN1, SDS, SELENOP, SEMG1, SEPTIN8, SESN1, SGCB, SH3BGRL2, SHOX2, SIGLEC1,
SKIDA1, SLAMF6, SLC26A2, SLC27A3, SLC38A6, SLCO4C1, SLPI, SMARCA1, SMYD3, SNORD114-26, SNX24, SORL1, SPART, SPATA31C2, SPN, SPP1, SPTBN1, ST8SIA4, STING1, STRIP2, SUCNR1, SVIP, TASL, TBC1D2, TBC1D30,
TBC1D32, TBC1D8B, TBX15, TBXAS1, TCEAL9, TDO2, TDRKH, TESK2, TET1, TEX30, TFAP2C, TFDP2, TGFBI, THSD7A, TLR1, TMEM255A, TP53INP2, TPCN1, TREM2, TRIM36, TSPYL5, UBASH3B, UBE2J1, UBR7, UNC13B,
UNC79, USP11, USP18, UTRN, VRK1, WDR91, YTHDC2, ZBTB16, ZC3H12C, ZCCHC2, ZFP90, ZFYVE16, ZNF280A, ZNF362, ZNF382, ZNF680, ZNF711

Down-regulated or lower (208):
PNMA2, MFNG, GFOD1, TSHZ3, POPDC3, SLC7A5, HK1, TNF, ZNF506, RACGAP1P1, CHPT1, GSAP, TSEN2, MSANTD3, BOP1, PEA15, SNORD75, SNORD77, KIF13A, SLC31A2, SNORD43, CYB5R1, FYN, SERPINB10, ITGB7,
RAD9B, TMEM65, GAS5, CCL20, CACNB4, ANKRD22, NLRP12, PUS7, ALDH1L2, CREB5, QPCT, NOTCH2, SNORD78, S100A16, C2, SLC25A32, ZNF788P, TESC, ACVR1, SLC7A8, SLC7A2, CD58, LPO, CDKL5, HCP5,
TNFRSF10D, ALX1, DGKA, NEFH, GLS, SNORD53, ABCC4, KLRC4-KLRK1, PLXNA1, SERPINE1, LGALS13, LRIG1, NLGN4Y, LRP12, BCORP1, PTPN22, CLMP, VCAN, ASNS, FAM99A, ADA2, MLLT11, LYRM9, ZNF589, CCND2,
POLR3G, MAP3K21, SPINT1, GPM6B, POLR1B, ARHGAP10, AP3M2, SEMA4A, ATP1A2, SMPDL3B, DMC1, RAB3IP, SALL1, ABCC3, PSAT1, VAT1L, TRAF1, MIR221, VIT, METTL9, PHKA1, GABBR1, PNOC, OVOS2P, AP4B1,
SPINT2, ELOVL6, DLEU1, MSC, IL1B, MIR198, RHOF, NAV3, CRIM1, GAL, ACTR3C, CEMIP2, FAM86C1P, STEAP3, TYROBP, BCAT1, OR5B21, SH2D4A, TRPS1, LOC100996333, SLC41A2, SNORD82, TANC1, CCND1, OTOF,
ZNF320, AGTPBP1, SNORA62, ABCD2, SPNS3, DGAT2, RPL34-DT, SLC38A5, C1orf54, EMP1, DEPDC4, LYZ, SPHK1, CD4, SNORD80, TNFRSF10B, SNORD1A, DUSP5, ORM1, NLRC4, SLC6A6, NOTCH2NLA, ABHD6, SLC1A3, DNAJC12,
MCUB, KCNQ5, KIF21A, TNFRSF10A, GALNT6, PARPBP, LPXN, MAPRE3, MYC, LHX9, FKBP4, ZNF717, ALDH2, DCLRE1B, GLT1D1, SLC5A6, ISCU, GSDME, ATP2B1, MANSC1, ADAP2, IRAK2, LINC01602, PHGDH, SLC39A14,
ZNF426, SERPINF1, DMRT2, RFX8, MAP4K1, CLIP4, CRLF3, PTK2, SLC4A7, ZC3H8, THY1, CSPP1, SNORD42B, NKX2-2, DHX33, TCF4, SNORD74, JAK3, TMTC2, F13A1, PAX8-AS1, ZNF572, P2RY6, PEMT, KLRA1P,
GPR84, MREG, VWDE, HLA-DRA, RAB34, RNF130, STAR, ACVR2A

Set: TYROBP KD human GSE33503 sample 1066
Study: GSE33503
